Organism: Homo sapiens
Source: Enrichr library Disease Perturbations from GEO
Set type: genes differentially expressed in disease samples or models against controls
Resource: http://www.ncbi.nlm.nih.gov/geo/

Up-regulated or higher (361):
AARS1, ABRACL, ACOT9, ACTA1, ACTB, ACTG1, ADAR, ADGRG2, ADM, ADSL, AIFM1, AMMECR1, ANAPC11, ANOS1, AP1S2, APELA, APEX1, APOO, ARL6IP1, ARMCX1, ARMCX2, ARMCX3, ARMCX6, ASNS, ATF4,
ATP11C, ATP5MJ, ATP5MK, ATP5PF, ATP6AP2, BCAP31, BEX1, BEX2, BEX3, BEX4, BEX5, BOD1, BSG, C11ORF48, C19orf53, CAP1, CAVIN3, CCN1, CCN2, CCNB1, CCNG1, CD24, CDC123, CDC16, CDC20,
CDCA7L, CDIPT, CEBPB, CENPU, CFAP95, CHCHD1, CHMP4A, CKS1B, CKS2, CNBP, CNIH4, COX4I1, COX5A, COX6B1, COX7A2L, COX7B, COX8A, CRIPTO3, CRYZ, CTPS2, CUTA, CYC1, CYCS, DAZAP1, DCPH1,
DCTPP1, DDX21, DDX39A, DKC1, DLGAP5, DNMT3B, DPM1, DTD1, DYNLL1, EGR1, EIF1AX, EIF2S3, EIF3CL, EIF3G, ELOC, EOLA2, ESRG, FABP5, FASTKD1, FGF13, FHL1, FLNA, FOS, FTL, FUNDC1,
FZD5, FZD7, G3BP2, GABARAPL3, GAL, GAR1, GARS1, GDF3, GINS1, GJA1, GLA, GLO1, GMFB, GNG10, GOT2, GPC4, GPM6B, GPRASP2, GPX1, GPX4, GSKIP, GSPT2, GSTP1, GYG2, H2AZ1,
H3P6, H4C3, HCCS, HIF1A, HIGD1A, HINT1, HMGB3, HMGN2, HMGN4, HNRNPAB, HNRNPH2, HPRT1, HSD17B10, HTATSF1, IARS1, IER2, IFITM1, IFITM2, IFITM3, IGF2BP3, JADE3, JTB, KIF4A, KLHL15, KPNA2,
L1TD1, LAGE3, LAMTOR5, LDOC1, LEFTY1, LEFTY2, LITAF, LOC100129361, LOC100506948, LOC101927668, LOC440983, LOC728613, LRRC47, LRRN1, LSM7, LYPLA1, MAD2L2, MAGED1, MAGT1, MARS1, MAT2A, MCTS1, MDH2, MKNK2, MMGT1,
MMP1, MORC2, MORF4L2, MRPL15, MRPL17, MRPL20, MRPL3, MRPL36, MRPS33, MSN, MTHFD2, NAA10, NAE1, NANOG, NAP1L3, NARS1, NBDY, NDUFA1, NDUFA11, NDUFA12, NDUFAB1, NDUFB1, NDUFB11, NDUFS5, NHP2,
NIPSNAP2, NLGN4X, NME1-NME2, NOL11, NPM3, NQO2, NUP35, NXN, OAT, OAZ1, ODC1, OLFML3, PABPC4, PBDC1, PCK2, PCNA, PDHA1, PDZD11, PFN2, PGRMC1, PHB1, PHF6, PHGDH, PIGY, PIN4,
PJA1, PLPP1, PLS3, PMAIP1, PNMA8A, PNP, POP7, POU5F1, POU5F1B, PPA1, PPM1B, PRAG1, PRDX4, PRDX6, PRPS1, PSAT1, PSMA1, PSMD10, PTTG1, PUDP, PWP1, PYGL, RAB9A, RAD51AP1, RAP2C,
RARRES2, RBBP7, RBM12, RCC2, RFLNB, RND3, ROMO1, RPF2, RPL10, RPL13, RPL19, RPL22L1, RPL24, RPL28, RPL29, RPL32, RPL35, RPL36A, RPL39, RPL7L1, RPL8, RPS16, RPS18, RPS2, RPS5,
RRM2, RSL24D1, RTL8C, SACK1D, SAT1, SEPHS2, SERPINB9, SF3B5, SFRP2, SHMT2, SKP1, SLC25A5, SLC25A6, SLC39A10, SLC3A2, SLC7A5, SLIRP, SMG1P5, SMIM10L2B, SMS, SNRPB, SNRPD2, SNRPD3, SNURF, SPIN4,
SRP19, SRSF2, SS18L2, SSR4, STAG2, STARD7, STAU1, STK26, SYAP1, TAGLN, TALDO1, TBCA, TCEAL2, TCEAL4, TCEAL8, TCEAL9, TDG, THOC2, TIMCC, TIMM10, TMA7, TMEM230, TMEM47, TMSB15A, TMSB4X,
TOMM5, TOMM6, TPM1, TRA2B, TRIAP1, TRMT112, TSPAN6, TUBB2B, TUBB3, TUBB6, TXLNG, TXNL4A, TYW3, UBA1, UBE2A, UBE2C, UBQLN2, UPF3B, UQCR11, UQCRFS1, UQCRQ, USP11, USP9X, UTP14A, VAMP7,
VBP1, VCAN, VRK1, WARS1, XPOT, YARS1, YIF1A, YTHDF1, YTHDF2, ZIC3, ZNG1A

Down-regulated or lower (239):
AASS, ACAT2, ACTC1, ADD3, ADH5, ALDH7A1, ALDH9A1, ALDOA, ANP32B, ANXA2, ANXA5, AP3S1, APP, ATIC, ATP5F1A, ATP5MC2, ATP5PO, BAMBI, BNIP3, BNIP3L, CBX1, CCT2, CCT3, CDH1, CDK2AP1,
CETN3, CHCHD2, CHN1, COL3A1, COL4A1, COX7C, CSDE1, CSRP2, CTSV, CYP26A1, DARS1, DCAF6, DDIT4, DDX1, DDX3Y, DLK1, DPF2, DPY19L3, DPYSL2, DSG2, EEF1A1, EEF1A1P9, EEF1B2, EEF1G, EEF2,
EIF3E, EIF4A2, EIF4A3, EIF4H, EIF5, ENO1, ENOPH1, EPB41L4A-AS1, ERH, FAM162A, FAT1, FERMT2, FLRT3, FN1, FOXG1, FTH1, FTH1P5, GAPDH, GBE1, GGCT, GNAS, GPI, H19, HAS2, HAT1,
HMGCR, HNRNPA0, HNRNPA1, HNRNPA1P10, HNRNPA2B1, HNRNPA3, HNRNPH1, HNRNPH3, HNRNPK, HNRNPM, HSD17B4, HSP90AA1, HSP90AB1, HSP90B1, IARS2, IDH1, INTS13, IPO5, IRF2BPL, ITGAV, ITGB1, KDM2B, KHDC4, KRT19, LDHA,
LDHB, LIN28B, LOC100508591, LOC100510649, LTA4H, LUM, MALAT1, MAPK6, MATR3, MDH1, MEIS2, MEST, METAP1, MSMO1, MT-ATP6, MT-CO1, MT-CO2, MT-ND2, MT-ND3, MT-ND4, MT1E, MT1F, MT1H, MT1HL1, MT1X,
MT2A, MYL6B, NACA, NAP1L1, NCAPD2, NCOA4, NDUFS2, NLRP2, NONO, NPM1, NPTN, NR2F1, OST4, P4HA1, PABPC3, PAPSS1, PARK7, PCLAF, PDIA3, PDIA6, PDLIM1, PFDN5, PGAM1, PGM1, PKM,
PNRC2, PODXL, PPIB, PRDX5, PRTG, PSMA4, PSMB6, PSMC5, PSME2, PTGES3, PTPRZ1, PTTG1IP, QARS, RAB13, RAB1A, RACK1, RAD21, RAP1B, RBMS1, RBX1, RPL11, RPL13A, RPL13AP6, RPL14, RPL22,
RPL3, RPL30, RPL31, RPL34, RPL36AL, RPL4, RPL41, RPL5, RPL6, RPL9, RPN2, RPS11, RPS12, RPS13, RPS25, RPS26, RPS29, RPS3A, RPS4Y1, RPS6, RPS7, RPS8, RTN4, SALL2, SEC11A,
SERPINE2, SF3B1, SHISA5, SLC25A3, SLC2A14, SLC2A3, SLC7A3, SNHG1, SNHG8, SNRPA1, SOX11, SPARC, SPINT2, SPP1, SRP14, STOM, SUMO2, TDP2, TERF1, TM9SF2, TMEM258, TOB1, TPBG, TPI1, TPT1,
TSPAN13, TUBA1B, TUBA1C, TUBB, UBA52, UBB, VIM, VSNL1, WDR54, XRCC5, YBX1, ZIC2, ZNF146, ZNF217

Gene set: myotonic dystrophy type 1 DOID-11722 human GSE7179 sample 1050
Study: GSE7179
